Organism: Homo sapiens
Source: Enrichr library LINCS L1000 Chem Pert
Set type: genes differentially expressed after treatment with a drug or compound
Resource: https://clue.io/

Up-regulated or higher (83):
- ACTN1 (actinin alpha 1)
- ADD3 (adducin 3)
- ADH1C (alcohol dehydrogenase 1C (class I), gamma polypeptide)
- AMT (aminomethyltransferase)
- CCL20 (C-C motif chemokine ligand 20)
- CD59 (CD59 molecule (CD59 blood group))
- CETN2 (centrin 2)
- CFB (complement factor B)
- CFH (complement factor H)
- CHI3L1 (chitinase 3 like 1)
- CHN1 (chimerin 1)
- CLGN (calmegin)
- CP (ceruloplasmin)
- CSRP2 (cysteine and glycine rich protein 2)
- CSTA (cystatin A)
- CXCL8 (C-X-C motif chemokine ligand 8)
- CYB5R3 (cytochrome b5 reductase 3)
- CYBA (cytochrome b-245 alpha chain)
- DES (desmin)
- DHCR24 (24-dehydrocholesterol reductase)
- EIF5A (eukaryotic translation initiation factor 5A)
- ENO2 (enolase 2)
- ENOSF1 (enolase superfamily member 1)
- FGFR3 (fibroblast growth factor receptor 3)
- FKBP1A (FKBP prolyl isomerase 1A)
- FOLR1 (folate receptor alpha)
- GBP1 (guanylate binding protein 1)
- GLRX (glutaredoxin)
- GPM6B (glycoprotein M6B)
- GPX3 (glutathione peroxidase 3)
- HLA-DMB (major histocompatibility complex, class II, DM beta)
- IFI6 (interferon alpha inducible protein 6)
- IGFBP2 (insulin like growth factor binding protein 2)
- ISG15 (ISG15 ubiquitin like modifier)
- KHDRBS3 (KH RNA binding domain containing, signal transduction associated 3)
- KRT13 (keratin 13)
- LAPTM4B (lysosomal protein transmembrane 4 beta)
- LGALS3BP (galectin 3 binding protein)
- MAGEA3 (MAGE family member A3)
- ME1 (malic enzyme 1)
- MECOM (MDS1 and EVI1 complex locus)
- MSMB (microseminoprotein beta)
- NMU (neuromedin U)
- NPTX2 (neuronal pentraxin 2)
- OLFM4 (olfactomedin 4)
- PAN2 (poly(A) specific ribonuclease subunit PAN2)
- PAPSS1 (3'-phosphoadenosine 5'-phosphosulfate synthase 1)
- PCOLCE2 (procollagen C-endopeptidase enhancer 2)
- PFKM (phosphofructokinase, muscle)
- PGK1 (phosphoglycerate kinase 1)
- PIR (pirin)
- PITX1 (paired like homeodomain 1)
- PLA2G2A (phospholipase A2 group IIA)
- POLR2E (RNA polymerase II, I and III subunit E)
- PRAME (PRAME nuclear receptor transcriptional regulator)
- PSPH (phosphoserine phosphatase)
- PTGS1 (prostaglandin-endoperoxide synthase 1)
- RABAC1 (Rab acceptor 1)
- RDH11 (retinol dehydrogenase 11)
- RFX5 (regulatory factor X5)
- RNASE4 (ribonuclease A family member 4)
- ROBO1 (roundabout guidance receptor 1)
- S100A2 (S100 calcium binding protein A2)
- S100A8 (S100 calcium binding protein A8)
- S100A9 (S100 calcium binding protein A9)
- SAT1 (spermidine/spermine N1-acetyltransferase 1)
- SDC2 (syndecan 2)
- SEL1L3 (SEL1L family member 3)
- SERPINE2 (serpin family E member 2)
- SLPI (secretory leukocyte peptidase inhibitor)
- SORD (sorbitol dehydrogenase)
- SPRY4 (sprouty RTK signaling antagonist 4)
- SSR4 (signal sequence receptor subunit 4)
- STEAP1 (STEAP family member 1)
- SYNM (synemin)
- TGFBI (transforming growth factor beta induced)
- TMBIM6 (transmembrane BAX inhibitor motif containing 6)
- TMEM230 (transmembrane protein 230)
- TMEM45A (transmembrane protein 45A)
- TSPAN8 (tetraspanin 8)
- TUBA1A (tubulin alpha 1a)
- WLS (Wnt ligand secretion mediator)
- WWTR1 (WW domain containing transcription regulator 1)

Down-regulated or lower (103):
- PPFIBP2 (PPFIB scaffold protein 2)
- CCNF (cyclin F)
- TBP (TATA-box binding protein)
- NAT1 (N-acetyltransferase 1)
- RNMT (RNA guanine-7 methyltransferase)
- ZNF22 (zinc finger protein 22)
- CD200 (CD200 molecule)
- PMP22 (peripheral myelin protein 22)
- YTHDF1 (YTH N6-methyladenosine RNA binding protein F1)
- SERTAD2 (SERTA domain containing 2)
- DUSP4 (dual specificity phosphatase 4)
- FZD7 (frizzled class receptor 7)
- GATA2 (GATA binding protein 2)
- JADE2 (jade family PHD finger 2)
- NOL11 (nucleolar protein 11)
- ARL4A (ARF like GTPase 4A)
- PIK3R1 (phosphoinositide-3-kinase regulatory subunit 1)
- TGFBR3 (transforming growth factor beta receptor 3)
- TFAP2C (transcription factor AP-2 gamma)
- KRT7 (keratin 7)
- ZNF217 (zinc finger protein 217)
- PLK2 (polo like kinase 2)
- RPP38 (ribonuclease P/MRP subunit p38)
- PCF11 (PCF11 cleavage and polyadenylation factor subunit)
- GABPB1 (GA binding protein transcription factor subunit beta 1)
- DICER1 (dicer 1, ribonuclease III)
- ZFP36L2 (ZFP36 like 2 zinc finger CCCH-type)
- WEE1 (WEE1 G2 checkpoint kinase)
- SESN1 (sestrin 1)
- RYBP (RING1 and YY1 binding protein)
- SMAD3 (SMAD family member 3)
- DNAJB1 (DnaJ heat shock protein family (Hsp40) member B1)
- TSC22D2 (TSC22 domain family member 2)
- DBF4 (DBF4-CDC7 kinase regulatory subunit)
- AURKA (aurora kinase A)
- ESR1 (estrogen receptor 1)
- MAT2A (methionine adenosyltransferase 2A)
- ZEB2 (zinc finger E-box binding homeobox 2)
- MSH6 (mutS homolog 6)
- FEM1B (fem-1 homolog B)
- KLF4 (KLF transcription factor 4)
- APPBP2 (amyloid beta precursor protein binding protein 2)
- CASD1 (CAS1 domain sialic acid O acetyltransferase 1)
- CCNA2 (cyclin A2)
- CITED2 (Cbp/p300 interacting transactivator with ED-rich tail 2)
- TIPARP (TCDD inducible poly(ADP-ribose) polymerase)
- NEDD9 (neural precursor cell expressed, developmentally down-regulated 9)
- CADM1 (cell adhesion molecule 1)
- ATP8A1 (ATPase phospholipid transporting 8A1)
- AKAP8 (A-kinase anchoring protein 8)
- SLC30A1 (solute carrier family 30 member 1)
- NRIP1 (nuclear receptor interacting protein 1)
- VAV3 (vav guanine nucleotide exchange factor 3)
- PPP1R16B (protein phosphatase 1 regulatory subunit 16B)
- PPM1D (protein phosphatase, Mg2+/Mn2+ dependent 1D)
- CDC25A (cell division cycle 25A)
- PIK3R3 (phosphoinositide-3-kinase regulatory subunit 3)
- SH3BP4 (SH3 domain binding protein 4)
- MSX2 (msh homeobox 2)
- GPR183 (G protein-coupled receptor 183)
- CELSR2 (cadherin EGF LAG seven-pass G-type receptor 2)
- QKI (QKI, KH domain containing RNA binding)
- CHD9 (chromodomain helicase DNA binding protein 9)
- SLC5A3 (solute carrier family 5 member 3)
- TLE4 (TLE family member 4, transcriptional corepressor)
- DKFZP586I1420 (uncharacterized protein DKFZp586I1420)
- POGK (pogo transposable element derived with KRAB domain)
- TGIF1 (TGFB induced factor homeobox 1)
- MYB (MYB proto-oncogene, transcription factor)
- RBM26 (RNA binding motif protein 26)
- METTL18 (methyltransferase 18, RPL3 N3(tau)-histidine)
- TRPS1 (transcriptional repressor GATA binding 1)
- ZBED5 (zinc finger BED-type containing 5)
- C14orf132 (chromosome 14 open reading frame 132)
- RBM48 (RNA binding motif protein 48)
- CDKN1B (cyclin dependent kinase inhibitor 1B)
- SUV39H1 (SUV39H1 histone lysine methyltransferase)
- SDC4 (syndecan 4)
- STC2 (stanniocalcin 2)
- SCGB2A2 (secretoglobin family 2A member 2)
- CCL4 (C-C motif chemokine ligand 4)
- TNFRSF11B (TNF receptor superfamily member 11b)
- BAMBI (BMP and activin membrane bound inhibitor)
- ZMIZ1 (zinc finger MIZ-type containing 1)
- CCNE2 (cyclin E2)
- SOX4 (SRY-box transcription factor 4)
- SCGB1D2 (secretoglobin family 1D member 2)
- NFIL3 (nuclear factor, interleukin 3 regulated)
- TAF5 (TATA-box binding protein associated factor 5)
- NUP50 (nucleoporin 50)
- PRR15L (proline rich 15 like)
- MED13 (mediator complex subunit 13)
- RHOB (ras homolog family member B)
- AVL9 (AVL9 cell migration associated)
- SPP1 (secreted phosphoprotein 1)
- GATA3 (GATA binding protein 3)
- XYLT1 (xylosyltransferase 1)
- DUSP5 (dual specificity phosphatase 5)
- GZMB (granzyme B)
- DKK1 (dickkopf Wnt signaling pathway inhibitor 1)
- OSR2 (odd-skipped related transciption factor 2)
- AUTS2 (activator of transcription and developmental regulator AUTS2)
- SOX9 (SRY-box transcription factor 9)

Gene list: LJP006 MCF7 3H-AT-7519-0.37
